Organism: Homo sapiens
Source: Enrichr library Proteomics Drug Atlas 2023
Set type: proteins whose abundance changes after treatment with a compound
Resource: https://www.nature.com/articles/s41587-022-01539-0

Up-regulated or higher (142):
- UFC1 (ubiquitin-fold modifier conjugating enzyme 1)
- SRI (sorcin)
- SLC26A11 (solute carrier family 26 member 11)
- RPL10A (ribosomal protein L10a)
- ALPK3 (alpha kinase 3)
- MOCOS (molybdenum cofactor sulfurase)
- TIMM8B (translocase of inner mitochondrial membrane 8 homolog B)
- NUCKS1 (nuclear casein kinase and cyclin dependent kinase substrate 1)
- ZRSR2 (zinc finger CCCH-type, RNA binding motif and serine/arginine rich 2)
- TRIR (telomerase RNA component interacting RNase)
- MIGA2 (mitoguardin 2)
- GPATCH3 (G-patch domain containing 3)
- TMEM222 (transmembrane protein 222)
- CCDC18 (coiled-coil domain containing 18)
- MINDY2 (MINDY lysine 48 deubiquitinase 2)
- COX5A (cytochrome c oxidase subunit 5A)
- APPL2 (adaptor protein, phosphotyrosine interacting with PH domain and leucine zipper 2)
- HEATR5A (HEAT repeat containing 5A)
- RCOR2 (REST corepressor 2)
- TCEA2 (transcription elongation factor A2)
- NR2C2 (nuclear receptor subfamily 2 group C member 2)
- PRICKLE3 (prickle planar cell polarity protein 3)
- YAE1 (YAE1 maturation factor of ABCE1)
- HMGCL (3-hydroxy-3-methylglutaryl-CoA lyase)
- CYBA (cytochrome b-245 alpha chain)
- UBE2W (ubiquitin conjugating enzyme E2 W)
- TRIAP1 (TP53 regulated inhibitor of apoptosis 1)
- NCKAP5L (NCK associated protein 5 like)
- SLC6A17 (solute carrier family 6 member 17)
- KCTD6 (potassium channel tetramerization domain containing 6)
- FXN (frataxin)
- CALHM2 (calcium homeostasis modulator family member 2)
- PPIL2 (peptidylprolyl isomerase like 2)
- ITFG2 (integrin alpha FG-GAP repeat containing 2)
- PMF1 (polyamine modulated factor 1)
- FRMD6 (FERM domain containing 6)
- S100A2 (S100 calcium binding protein A2)
- GRB7 (growth factor receptor bound protein 7)
- SPTBN4 (spectrin beta, non-erythrocytic 4)
- TRAPPC6A (trafficking protein particle complex subunit 6A)
- LZTS1 (leucine zipper tumor suppressor 1)
- TUFT1 (tuftelin 1)
- RPL31 (ribosomal protein L31)
- IRX4 (iroquois homeobox 4)
- ARL16 (ARF like GTPase 16)
- CTTN (cortactin)
- TMSB10 (thymosin beta 10)
- MLPH (melanophilin)
- SEMA6B (semaphorin 6B)
- FAM161A (FAM161 centrosomal protein A)
- VAMP8 (vesicle associated membrane protein 8)
- FZR1 (fizzy and cell division cycle 20 related 1)
- RPGR (retinitis pigmentosa GTPase regulator)
- PDLIM7 (PDZ and LIM domain 7)
- ARSB (arylsulfatase B)
- SEMA4D (semaphorin 4D)
- S100A6 (S100 calcium binding protein A6)
- DERPC (DERPC proline and glycine rich nuclear protein)
- SUGCT (succinyl-CoA:glutarate-CoA transferase)
- FCHO1 (FCH and mu domain containing endocytic adaptor 1)
- PTGES3 (prostaglandin E synthase 3)
- CARD8 (caspase recruitment domain family member 8)
- BANF1 (barrier to autointegration nuclear assembly factor 1)
- ADCY9 (adenylate cyclase 9)
- ACIN1 (apoptotic chromatin condensation inducer 1)
- CASKIN2 (CASK interacting protein 2)
- GATA6 (GATA binding protein 6)
- ADIRF (adipogenesis regulatory factor)
- TSPAN31 (tetraspanin 31)
- ZDHHC12 (zDHHC palmitoyltransferase 12)
- XTBD1 (XRN2 binding domain containing 1)
- PHC1 (polyhomeotic homolog 1)
- ITGA7 (integrin subunit alpha 7)
- ATP5PF (ATP synthase peripheral stalk subunit F6)
- UQCRH (ubiquinol-cytochrome c reductase hinge protein)
- DNASE2 (deoxyribonuclease 2, lysosomal)
- B2M (beta-2-microglobulin)
- COP1 (COP1 E3 ubiquitin ligase)
- SNCA (synuclein alpha)
- TOMM5 (translocase of outer mitochondrial membrane 5)
- ZNF263 (zinc finger protein 263)
- IFIT1 (interferon induced protein with tetratricopeptide repeats 1)
- ZNF12 (zinc finger protein 12)
- SP1 (Sp1 transcription factor)
- ZNF627 (zinc finger protein 627)
- TIMM9 (translocase of inner mitochondrial membrane 9)
- COX5B (cytochrome c oxidase subunit 5B)
- R3HDM2 (R3H domain containing 2)
- MTERF2 (mitochondrial transcription termination factor 2)
- MCOLN2 (mucolipin TRP cation channel 2)
- RABEP2 (rabaptin, RAB GTPase binding effector protein 2)
- TIMM8A (translocase of inner mitochondrial membrane 8A)
- PROSER3 (proline and serine rich 3)
- KMT2E (lysine methyltransferase 2E (inactive))
- SCD (stearoyl-CoA desaturase)
- ZNF888 (zinc finger protein 888)
- KLHL9 (kelch like family member 9)
- TMEM102 (transmembrane protein 102)
- MKS1 (MKS transition zone complex subunit 1)
- ZMIZ2 (zinc finger MIZ-type containing 2)
- TMC4 (transmembrane channel like 4)
- HMGCR (3-hydroxy-3-methylglutaryl-CoA reductase)
- UBQLN4 (ubiquilin 4)
- TMEM184A (transmembrane protein 184A)
- CXXC5 (CXXC finger protein 5)
- CKS2 (CDC28 protein kinase regulatory subunit 2)
- ACTBL2 (actin beta like 2)
- FDX1 (ferredoxin 1)
- ZDHHC2 (zDHHC palmitoyltransferase 2)
- LRFN3 (leucine rich repeat and fibronectin type III domain containing 3)
- RPL35A (ribosomal protein L35a)
- TSTD1 (thiosulfate sulfurtransferase like domain containing 1)
- ZNF317 (zinc finger protein 317)
- BDH2 (3-hydroxybutyrate dehydrogenase 2)
- OGFOD3 (2-oxoglutarate and iron dependent oxygenase domain containing 3)
- ATG10 (autophagy related 10)
- RASGRP2 (RAS guanyl releasing protein 2)
- KPNA5 (karyopherin subunit alpha 5)
- BBS9 (Bardet-Biedl syndrome 9)
- MRPL50 (mitochondrial ribosomal protein L50)
- ARHGEF10L (Rho guanine nucleotide exchange factor 10 like)
- MARK2 (microtubule affinity regulating kinase 2)
- DBI (diazepam binding inhibitor, acyl-CoA binding protein)
- SET (SET nuclear proto-oncogene)
- AMOTL1 (angiomotin like 1)
- HSBP1 (heat shock factor binding protein 1)
- GPRC5C (G protein-coupled receptor class C group 5 member C)
- HFE (homeostatic iron regulator)
- FBXO17 (F-box protein 17)
- ATG4D (autophagy related 4D cysteine peptidase)
- TTYH2 (tweety family member 2)
- RAB30 (RAB30, member RAS oncogene family)
- NOVA1 (NOVA alternative splicing regulator 1)
- ARHGEF4 (Rho guanine nucleotide exchange factor 4)
- ZNF451 (zinc finger protein 451)
- NR4A2 (nuclear receptor subfamily 4 group A member 2)
- PPP1R3D (protein phosphatase 1 regulatory subunit 3D)
- PPP2R5B (protein phosphatase 2 regulatory subunit B'beta)
- DSC2 (desmocollin 2)
- ZNF623 (zinc finger protein 623)
- DUSP6 (dual specificity phosphatase 6)
- ZNF766 (zinc finger protein 766)

Down-regulated or lower (144):
- ABCB4 (ATP binding cassette subfamily B member 4)
- ABHD4 (abhydrolase domain containing 4, N-acyl phospholipase B)
- ADARB1 (adenosine deaminase RNA specific B1)
- ADCK1 (aarF domain containing kinase 1)
- ADGRV1 (adhesion G protein-coupled receptor V1)
- AKT1S1 (AKT1 substrate 1)
- ARHGDIB (Rho GDP dissociation inhibitor beta)
- ATP13A2 (ATPase cation transporting 13A2)
- ATXN7L3 (ataxin 7 like 3)
- AXIN1 (axin 1)
- BBS4 (Bardet-Biedl syndrome 4)
- BCL2L12 (BCL2 like 12)
- BRSK2 (BR serine/threonine kinase 2)
- CALU (calumenin)
- CBARP (CACN subunit beta associated regulatory protein)
- CCAR2 (cell cycle and apoptosis regulator 2)
- CCDC66 (coiled-coil domain containing 66)
- CCDC97 (coiled-coil domain containing 97)
- CDCA3 (cell division cycle associated 3)
- CDPF1 (cysteine rich DPF motif domain containing 1)
- CFAP410 (cilia and flagella associated protein 410)
- CLIC6 (CLIC family member 6)
- CMC2 (C-X9-C motif containing 2)
- CUEDC2 (CUE domain containing 2)
- CYP1A1 (cytochrome P450 family 1 subfamily A member 1)
- DCBLD1 (discoidin, CUB and LCCL domain containing 1)
- DCLRE1C (DNA cross-link repair 1C)
- DCUN1D4 (defective in cullin neddylation 1 domain containing 4)
- DMAC2L (distal membrane arm assembly component 2 like)
- DNAH6 (dynein axonemal heavy chain 6)
- DNAH9 (dynein axonemal heavy chain 9)
- DNAJC24 (DnaJ heat shock protein family (Hsp40) member C24)
- DUSP14 (dual specificity phosphatase 14)
- DUSP4 (dual specificity phosphatase 4)
- EFNB1 (ephrin B1)
- EIF5A2 (eukaryotic translation initiation factor 5A2)
- EMC10 (ER membrane protein complex subunit 10)
- ENOX2 (ecto-NOX disulfide-thiol exchanger 2)
- ENTPD7 (ectonucleoside triphosphate diphosphohydrolase 7)
- FAAP24 (FA core complex associated protein 24)
- FBN3 (fibrillin 3)
- FBXO31 (F-box protein 31)
- FGFR4 (fibroblast growth factor receptor 4)
- FKTN (fukutin)
- GCH1 (GTP cyclohydrolase 1)
- GEMIN7 (gem nuclear organelle associated protein 7)
- GLMP (glycosylated lysosomal membrane protein)
- GLT8D2 (glycosyltransferase 8 domain containing 2)
- GMCL2 (germ cell-less 2, spermatogenesis associated)
- GPR161 (G protein-coupled receptor 161)
- GSE1 (Gse1 coiled-coil protein)
- GTF2IRD1 (GTF2I repeat domain containing 1)
- HGFAC (HGF activator)
- HLA-B (major histocompatibility complex, class I, B)
- IFFO1 (intermediate filament family orphan 1)
- IGF1R (insulin like growth factor 1 receptor)
- IGFBP2 (insulin like growth factor binding protein 2)
- IL6ST (interleukin 6 cytokine family signal transducer)
- KBTBD11 (kelch repeat and BTB domain containing 11)
- KBTBD8 (kelch repeat and BTB domain containing 8)
- KLC1 (kinesin light chain 1)
- KMT2C (lysine methyltransferase 2C)
- LAMA1 (laminin subunit alpha 1)
- LAMA2 (laminin subunit alpha 2)
- LAMA3 (laminin subunit alpha 3)
- LAMA5 (laminin subunit alpha 5)
- LENG9 (leukocyte receptor cluster member 9)
- LMBR1 (limb development membrane protein 1)
- LRP1 (LDL receptor related protein 1)
- LRRC8B (leucine rich repeat containing 8 VRAC subunit B)
- MAPKBP1 (mitogen-activated protein kinase binding protein 1)
- MAX (MYC associated transcriptional regulator X)
- MIDN (midnolin)
- MIER3 (MIER family member 3)
- MIIP (migration and invasion inhibitory protein)
- MSRB2 (methionine sulfoxide reductase B2)
- MTFP1 (mitochondrial fission process 1)
- MUS81 (MUS81 structure-specific endonuclease subunit)
- MYBPC1 (myosin binding protein C1)
- MYZAP (myocardial zonula adherens protein)
- NAP1L1 (nucleosome assembly protein 1 like 1)
- NCKAP1L (NCK associated protein 1 like)
- NLRP1 (NLR family pyrin domain containing 1)
- NMNAT3 (nicotinamide nucleotide adenylyltransferase 3)
- NPEPL1 (aminopeptidase like 1)
- NR1D2 (nuclear receptor subfamily 1 group D member 2)
- OGFRL1 (opioid growth factor receptor like 1)
- OTUD5 (OTU deubiquitinase 5)
- PEX16 (peroxisomal biogenesis factor 16)
- PHETA1 (PH domain containing endocytic trafficking adaptor 1)
- PIP (prolactin induced protein)
- PITX2 (paired like homeodomain 2)
- POMT1 (protein O-mannosyltransferase 1)
- PPP2R2D (protein phosphatase 2 regulatory subunit Bdelta)
- PRDM4 (PR/SET domain 4)
- PRG4 (proteoglycan 4)
- PRRG1 (proline rich and Gla domain 1)
- RGN (regucalcin)
- RGP1 (RGP1 partner of RAB6A GEF complex)
- RHOD (ras homolog family member D)
- RNASE4 (ribonuclease A family member 4)
- RNASEH2C (ribonuclease H2 subunit C)
- RND3 (Rho family GTPase 3)
- RNF170 (ring finger protein 170)
- RNF19A (ring finger protein 19A, RBR E3 ubiquitin protein ligase)
- RNF6 (ring finger protein 6)
- RWDD3 (RWD domain containing 3)
- SESN2 (sestrin 2)
- SFI1 (SFI1 centrin binding protein)
- SGCE (sarcoglycan epsilon)
- SGK3 (serum/glucocorticoid regulated kinase family member 3)
- SLC12A4 (solute carrier family 12 member 4)
- SLC22A23 (solute carrier family 22 member 23)
- SLC4A11 (solute carrier family 4 member 11)
- SNRNP35 (small nuclear ribonucleoprotein U11/U12 subunit 35)
- SNRPC (small nuclear ribonucleoprotein polypeptide C)
- SNX13 (sorting nexin 13)
- SPATA7 (spermatogenesis associated 7)
- STARD13 (StAR related lipid transfer domain containing 13)
- SZT2 (SZT2 subunit of KICSTOR complex)
- TACC3 (transforming acidic coiled-coil containing protein 3)
- TBC1D14 (TBC1 domain family member 14)
- TCAIM (T cell activation inhibitor, mitochondrial)
- TET2 (tet methylcytosine dioxygenase 2)
- TIMM17A (translocase of inner mitochondrial membrane 17A)
- TMEM63B (transmembrane protein 63B)
- TMPO (thymopoietin)
- TPBG (trophoblast glycoprotein)
- TROAP (trophinin associated protein)
- TRPM7 (transient receptor potential cation channel subfamily M member 7)
- TSLIG3C (tRNA splicing ligase complex subunit 3C)
- TSPAN15 (tetraspanin 15)
- TTC39A (tetratricopeptide repeat domain 39A)
- TULP4 (TUB like protein 4)
- USP31 (ubiquitin specific peptidase 31)
- USP43 (ubiquitin specific peptidase 43)
- VKORC1L1 (vitamin K epoxide reductase complex subunit 1L1)
- VWA5A (von Willebrand factor A domain containing 5A)
- WTAP (WT1 associated protein)
- ZBTB5 (zinc finger and BTB domain containing 5)
- ZFP36 (ZFP36 zinc finger CCCH-type)
- ZNF57 (zinc finger protein 57)
- ZNF729 (zinc finger protein 729)
- ZNF845 (zinc finger protein 845)

Set: Carbamazepine
